Set: LJP006 LNCAP 3H-AZD-8055-0.12
Species: Homo sapiens
Database: Enrichr library LINCS L1000 Chem Pert
Set type: genes differentially expressed after treatment with a drug or compound
Resource: https://clue.io/

Up-regulated or higher (28):
ABHD2 ARID5B AUTS2 CPA3 ETV1 FBN2 FYB1 GALNT11 JUN KRT5 KRT6B LAMA3 LTBP1 OLFM1 OSBPL1A PCNA PDGFC PPBP PRG2 RABGAP1L S100A8 SCGB2A2 SELENOP SLC25A37 SOX4
VCAN VSNL1 ZMYND8

Down-regulated or lower (47):
ALCAM, ALDOB, AQP3, BIRC3, CD40, CDC25A, CHAC1, CPE, CYB5A, DCN, DDIT4, EFEMP1, EHD4, FABP4, FBP1, FGFR2, FHL1, GATA3, GATM, GDF15, GPRC5A, IFI44, IFI44L, IGFBP5, JMJD6,
KCTD12, LGALS1, LMO2, MAT2A, MMP7, MMRN1, MX1, MXRA7, PEA15, PFKP, PLA2G2A, PLN, PPP1R3C, PROM1, PSAT1, PSPH, REG1A, RRS1, SLC4A4, SPINK1, TMSB15A, TRIB3
